Gene list: CPC006 EFO27 6H-BRD-K56411643-10.0
Species: Homo sapiens
Database: Enrichr library LINCS L1000 Chem Pert
Set type: genes differentially expressed after treatment with a drug or compound
Resource: https://clue.io/

Up-regulated or higher (135):
ABCA2 ABR ACO2 ACTG1 ADCY2 ADH5 AGAP2 AK2 ANKRD12 APOE AQP1 ARF6 ARHGAP28 ARID1A ASRGL1 ATP1A1 ATP2C1 ATP5F1D ATP5MJ ATP6V0E1 BBX BSPRY BTF3 C5 CACNA1G
CAPN10 CARMIL1 CCDC144A CCDC25 CCHCR1 CCL25 CCND1 CD44 CD6 CD81 CDC40 CEACAM5 CEACAM6 CENPC CGREF1 CH25H CLEC4A CLN3 CLN8 CMAS COL1A1 CRBN CYP2W1 DBI DDAH1
DDX10 DENR DHRS12 DICER1 DYNC2LI1 EDA EML3 EP300 EPOR ERLIN1 FAM13B FBXL12 FBXO11 FN1 FZD9 G6PC2 GABRB3 GPR22 GREM2 GTF2H3 GTPBP1 HDGFL3 HEMK1 HIGD1B HNF4A
HNF4G HSD17B11 HSP90B1 HSPA13 HSPH1 IGF2R IGHM INF2 ING1 IPPK ITFG2 ITGB3 KIAA0753 KIF20A LAP3 MNAT1 MPC2 MYO10 NABP1 NOTCH1 NPEPL1 NR2F6 NR3C1 NREP NSMAF
NTRK2 NUDT7 PHGDH PKLR PKP3 PLS1 PMVK PNLIPRP2 PODNL1 PPP1R14B PRKAR1B PRP4K PSMB8 PTK2B RARB REEP4 REG1CP RHO RHOV RPA1 RREB1 SDHB SEC22B SIRT3 SOX11
SPACA9 STIMATE SZRD1 TBXA2R TLCD3A TRIM13 UBE2C UBE3B ZC3H7B ZNF586

Down-regulated or lower (83):
- AAK1 (AP2 associated kinase 1)
- ABCC8 (ATP binding cassette subfamily C member 8)
- ABCG1 (ATP binding cassette subfamily G member 1)
- ACOT7 (acyl-CoA thioesterase 7)
- ADCK2 (aarF domain containing kinase 2)
- ADRB3 (adrenoceptor beta 3)
- AKR7A3 (aldo-keto reductase family 7 member A3)
- ANKRD2 (ankyrin repeat domain 2)
- ARHGDIB (Rho GDP dissociation inhibitor beta)
- ARID5B (AT-rich interaction domain 5B)
- ARL1 (ARF like GTPase 1)
- ASB1 (ankyrin repeat and SOCS box containing 1)
- ATN1 (atrophin 1)
- AZI2 (5-azacytidine induced 2)
- BABAM2 (BRISC and BRCA1 A complex member 2)
- BMP15 (bone morphogenetic protein 15)
- BNIP3L (BCL2 interacting protein 3 like)
- CCN2 (cellular communication network factor 2)
- CDC14A (cell division cycle 14A)
- CDKN1C (cyclin dependent kinase inhibitor 1C)
- CEP104 (centrosomal protein 104)
- CHL1 (cell adhesion molecule L1 like)
- COX7B (cytochrome c oxidase subunit 7B)
- CTRB2 (chymotrypsinogen B2)
- DAXX (death domain associated protein)
- DENND5B (DENN domain containing 5B)
- DKFZP434A062 (uncharacterized LOC26102)
- DNTTIP2 (deoxynucleotidyltransferase terminal interacting protein 2)
- DR1 (down-regulator of transcription 1)
- DYRK4 (dual specificity tyrosine phosphorylation regulated kinase 4)
- EED (embryonic ectoderm development)
- EGFR (epidermal growth factor receptor)
- EIF4B (eukaryotic translation initiation factor 4B)
- GFRA3 (GDNF family receptor alpha 3)
- H2AC8 (H2A clustered histone 8)
- HEY1 (hes related family bHLH transcription factor with YRPW motif 1)
- HLA-DMA (major histocompatibility complex, class II, DM alpha)
- HLA-DRB6 (major histocompatibility complex, class II, DR beta 6 (pseudogene))
- HROB (homologous recombination factor with OB-fold)
- HTR2C (5-hydroxytryptamine receptor 2C)
- HTR3A (5-hydroxytryptamine receptor 3A)
- HUNK (hormonally up-regulated Neu-associated kinase)
- HUS1 (HUS1 checkpoint clamp component)
- ID3 (inhibitor of DNA binding 3)
- ID4 (inhibitor of DNA binding 4)
- IDS (iduronate 2-sulfatase)
- IGF2R (insulin like growth factor 2 receptor)
- IL16 (interleukin 16)
- INVS (inversin)
- IPO9 (importin 9)
- IRF5 (interferon regulatory factor 5)
- ITCH (itchy E3 ubiquitin protein ligase)
- JMJD6 (jumonji domain containing 6, arginine demethylase and lysine hydroxylase)
- KAZN (kazrin, periplakin interacting protein)
- KDR (kinase insert domain receptor)
- KIF14 (kinesin family member 14)
- KRT8P12 (keratin 8 pseudogene 12)
- LINC01565 (long independently transcribed non-coding RNA 1565)
- LPGAT1 (lysophosphatidylglycerol acyltransferase 1)
- MFNG (MFNG O-fucosylpeptide 3-beta-N-acetylglucosaminyltransferase)
- NR2E3 (nuclear receptor subfamily 2 group E member 3)
- NRP1 (neuropilin 1)
- OXCT1 (3-oxoacid CoA-transferase 1)
- PAFAH1B3 (platelet activating factor acetylhydrolase 1b catalytic subunit 3)
- PFKL (phosphofructokinase, liver type)
- PIGH (phosphatidylinositol glycan anchor biosynthesis class H)
- PMAIP1 (phorbol-12-myristate-13-acetate-induced protein 1)
- PPP1R16B (protein phosphatase 1 regulatory subunit 16B)
- PRKCD (protein kinase C delta)
- PVALB (parvalbumin)
- PVR (PVR cell adhesion molecule)
- RASA1 (RAS p21 protein activator 1)
- RNF34 (ring finger protein 34)
- RPN1 (ribophorin I)
- SERPINA6 (serpin family A member 6)
- ST8SIA3 (ST8 alpha-N-acetyl-neuraminide alpha-2,8-sialyltransferase 3)
- STAT5B (signal transducer and activator of transcription 5B)
- STX1A (syntaxin 1A)
- TCF12 (transcription factor 12)
- TEAD3 (TEA domain transcription factor 3)
- ZNF821 (zinc finger protein 821)
- ZNF83 (zinc finger protein 83)
- ZNF862 (zinc finger protein 862)
